Gene list: CRCGN017_MCF10A.WT.HP_24H:N19
Species: Homo sapiens
Database: Harmonizome dataset Carcinogenome Chemical Perturbation Carcinogenicity Signatures
Description: trisodium 5-oxo-1-(4-sulfonatophenyl)-4-[(e)-(4-sulfonatophenyl)diazenyl]-2,5-dihydro-1h-pyrazole-3-carboxylate 100.87 um perturbation at 24 h in MCF10A.WT.HP (Carcinogenome)
Set type: small molecule perturbation
Association: gene-small molecule perturbation associations by differential expression of gene following small molecule perturbation
Measurement: gene expression by L1000 assay

Increased expression (15):
- ABHD4 (abhydrolase domain containing 4, N-acyl phospholipase B)
- SPAG4 (sperm associated antigen 4)
- CEBPA (CCAAT enhancer binding protein alpha)
- ACAA1 (acetyl-CoA acyltransferase 1)
- TIMM22 (translocase of inner mitochondrial membrane 22)
- CCL2 (C-C motif chemokine ligand 2)
- TCTN1 (tectonic family member 1)
- SLC5A6 (solute carrier family 5 member 6)
- FCHO1 (FCH and mu domain containing endocytic adaptor 1)
- SESN1 (sestrin 1)
- ZMIZ1 (zinc finger MIZ-type containing 1)
- NAP1L2 (nucleosome assembly protein 1 like 2)
- EVI2B (ecotropic viral integration site 2B)
- CYCS (cytochrome c, somatic)
- GTPBP8 (GTP binding protein 8)

Decreased expression (14):
RXYLT1, VDAC1, ARPP19, STXBP2, NGRN, PPP2R3C, SENP2, TLCD3A, DNAJA3, RPS5, SHC1, MAP4K4, CARMIL1, CORO1A
